# TNIK KNOCKDOWN HUMAN GSE17623 SAMPLE 2028

Organism: Homo sapiens
Source: KEA3, kinase perturbations GEO library
Content: genes that change after a single kinase is perturbed (GEO study)

Genes (315):
CBR3-AS1 RNF40 GAS6 DDI1 H1-5 BIRC7 GPC4 LOC100505912 TAGLN2 TMEM161B-DT GATA1 LCP2 HNRNPUL2 KLRK1 RILPL1 POLN RPL34-DT LOC100132593 POLR2M FLJ40453 FGFRL1 RAC3 KDM6B RNF166 TGFBI
MIRLET7BHG MSS51 ARL4C PRPH2 DOCK6 HES7 EPOP CDY2A MICOS10P1 CPM SEMG2 GSC2 SCRT2 CD160 LOC101928461 MICAL1 EMD SLC16A4 ENO2 NEUROG3 BGN LOC101928303 AKAP8L HPN RAD23A
LRRC3 EP300 RBFOX3 MEP1B CRYBA2 TNIK SYT16 FCGRT SHROOM2 TCF7L1 EEF1A2 LGI1 INCENP CAPN6 TMED9 ZCCHC18 PITPNM1 HOXC11 LOC440461 FHOD1 HOXD12 LRIT2 SLC25A31 PLPPR3 COL4A4
DNAJC7 LOC100129447 JAG2 CHD8 KHDRBS2 CPXCR1 CABP1 CAPN1 ITGAD SYN1 FXYD1 ADAMTS20 FLNC DLGAP3 CCKBR MEDAG SAPCD2 DUXAP8 RARRES2 LRRC4C TMC6 CNTFR SPTA1 REC114 ANKRD36B
GPR150 SPO11 GBA2 B3GAT1 PKD1L1-AS1 ZCCHC2 WASL KDM4A FBXO36 NFAT5 CGNL1 SLC10A2 FSTL3 GNB2 BEAN1 CECR2 HNMT HNRNPA0 ZBTB46-AS1 METRN LINC01619 DKFZP564C152 SMC1B TMEM8B HCN2
POU3F3 TSPAN11 MAP3K19 ZNF827 TIMM44 LYLDT1 SCUBE2 UBXN7 CFAP95 KRTCAP3 ZNF282 PER1 SBF1 CAMK2N2 TAAR1 THAP2 IGKV2-24 SYCE2 TCF7 SF3B4 LCE5A PHOX2A C1orf216 ATP7A NDST3
USP53 ZNF768 IGF2BP2 AHDC1 TMEM266 LYPD8 KCNJ3 HLA-DRA LY9 LRRC37A3 LOC253842 RAPGEFL1 PICK1 WASF2 TRIM43 PRUNE2 SLC12A4 DUSP9 TMEM67 CTAG2 EEF2 SYDE2 CFAP52 HOXC4 FRMPD4
TRAF3IP2-AS1 STRC SLC1A5 TLX1 ABLIM3 CORO1A CAMP HCN4 MALAT1 PRPS1 DNM1P35 SPNS1 STBD1 NXPE1 LINC01114 LOC403312 HSP90AB6P MROH2B IPO7 PRPF19 FAM167A ATP8B4 RBMY1E IGIP RET
CSPG4 OAS2 RBPMS CDC42EP5 FSCN1 PFDN6 GRIN2D SULT1C2 FBH1 RPF2 IFITM5 PAK5 RTN1 PLEK LOC142937 GOLIM4 LINC00507 CDH17 GPR153 VN1R1 GBP7 OAS3 GABRA4 KIF12 FAM228A
SOX2-OT ECEL1 HES5 CYP51A1-AS1 LOC90834 PRDM5 ETV5 TFPI ZNF487 NKX2-8 DPP3 DEFB127 LGR5 GRAMD1A STK32C CCND1 S100A7A UBL4B ANXA6 NLRP10 CXCR3 SH2B1 AMN1 ODF1 QARS
FURIN CHST9 UBE2E1 CSF2RA PRRT2 PDAP1 ZFPM1 FLNA FKBP10 FXR2 FLJ31713 MIX23 MACF1 SLC39A7 STON1 SOX14 QPCTL LIMK1 TAFA3 PABPC1L LOC100287497 CMIP CDPF1 DRC1 FLJ22184
COX6A2 PI4KAP2 ARHGEF25 HOXB8 UCP1 LGALS16 SETD1A MAMDC2 ADAMTS17 PRKAR2B SIGLEC12 DDIT4 ACTN3 GCNT2 RNF112 AP1S1 MYOCD TRAP1 SERPINB10 AR BRD3 PGGHG LOC283701 SAXO2 RGS9
ANO4 FAHD2CP WNT11 CAMK2B MB ERF AKT1 ABCA7 DCHS1 AXIN1 LMNB1 ZCCHC12 CARD9 ZNF579 MTUS2
